# Striatum RNA M42 Module (Lightcyan1) PMID26900923

Organism: Mus musculus
Source: Enrichr library HDSigDB Mouse 2021
Set type: gene signatures collected for Huntington's disease research
Resource: https://www.hdinhd.org/

Genes (230):
Adat3, Fcsk, Kcnd1, Srsf4, Prr14, Apba3, L3mbtl1, Zdhhc8, Tmem214, Polg, Sh2b1, Mef2d, Dapk3, Safb, Cog1, Atxn2l, Odf2, Edc4, Prr12, Ercc2, Stard3, Hdac5, Pias4, Ncoa3, Wdr90,
Coro7, Bicra, Sart1, Rai1, Rexo4, Arrb2, Elfn2, Ddx41, Acp6, Setd4, Mamdc4, Inha, Fam193b, Ccdc159, Anks3, Stab1, Ddx27, Vgll4, Snapc4, Mybbp1a, Cnot3, Tnxb, Dtx2, Pank4, Smpd4,
Nat10, Trafd1, Hnrnpm, Leng1, Dpp9, Tbc1d16, Prrc2a, Preb, Zgpat, Ciz1, Zcchc14, Rabep2, Secisbp2, Sf1, Tepsin, Ganab, Mthfsd, Creld1, Dock6, Cherp, Caskin2, Sbno2, Clk3, Trerf1, Tspoap1,
Col7a1, Cant1, Hyou1, Lmnb2, Gnaz, Dhx16, Pigo, Rhpn1, Obscn, Gmip, Zc3h18, Dus1l, Myo9b, Rnf40, Med15, Sema4b, Dmpk, Crtc2, Sirt4, Klhdc4, Ccdc134, Lrrc45, Sart3, Fbrsl1, Bmp1,
Pcsk7, Dvl1, Klhl34, Cntrob, Slc12a9, Cacna1i, Pdlim7, Elac2, Brpf3, Dalrd3, Ankzf1, Atf6b, Man2c1, Tmco6, Fbxo41, Jag2, Ikbkb, Pkn1, Ip6k1, Fbxl19, Sds, Rrp9, Ankrd54, Prpf40b, Ptprn,
Atpsckmt, Obsl1, Klhl17, Rps6kb2, Mettl3, Gtpbp2, Sipa1, Srrm3, Zswim8, Hdhd5, Ttbk1, Ncln, Ahdc1, Rbm10, Fbxw8, Anks6, Zfpl1, Usp19, Ezr, Slc27a1, Hdgfl2, Sympk, Slc38a10, Hsf1, Txlna,
Thra, Flna, Sh3gl1, Abcc5, Pip4k2c, Kmt5c, Pkd1, Myorg, Slc39a3, Slc12a5, Taok2, Ino80e, Farsa, Ankrd53, Scap, Rexo1, Dyrk1b, Lonp1, Rapgef1, Tmem210, Sufu, Mapkapk5, Vps18, Tmem198, Cog8,
Nbeal2, Mib2, Ipo4, Taf8, Ppp1r16a, Ppil2, Bag6, Ccdc85c, Polrmt, Amigo3, Txndc11, Tnrc18, Fbrs, Lrwd1, Fxr2, Xab2, Nsun5, Ap3d1, Scyl1, Lime1, Pdzd7, Lzts1, Sema6b, Apbb3, Zbtb7a,
Lmf1, Safb2, Qtrt1, Rgl2, Ptpn23, Ndor1, Plec, Gramd1a, Pla2g3, Cpsf1, Zfr2, Trmt1, Clic3, Pip5k1c, Crat, Sppl2b, E4f1, Akap8, Dnd1, Trmt2a, Mok, Ccdc9, Zmiz2, Sstr4, Cic,
Sfswap, Lmtk3, Traf7, Bcl9l, Ap2a1

Study: PMID:26900923
